# Brinzolamide

Organism: Homo sapiens
Source: Enrichr library LINCS L1000 Chem Pert Consensus Sigs
Set type: genes differentially expressed after treatment with a drug or compound
Resource: https://maayanlab.cloud/sigcom-lincs/#/Download

Up-regulated or higher (245):
AGO2, NME5, SMARCA1, ENY2, GRB14, POLR2K, CUEDC1, CEP57, S100A2, HMGN3, FUCA1, SIRT3, GLB1L2, PMEPA1, PRPF4, HMGB3, C5AR1, CD200, COBLL1, ALDH1A2, PROM1, S100A10, GABARAPL1, KCNJ15, NUSAP1,
TREM1, PLAC8, SCG5, GAB2, PFN2, GSTA4, RDX, CPEB1, THBD, ANXA3, MRPL13, LCN2, OXR1, CNOT7, AURKA, LYPLA1, RAD23B, CADM1, KYNU, ACP6, RPL26L1, KRT6A, NSMF, MPZL2, CLDN10,
VWA1, GUCY1B1, PTPRD, TTC39A, AQP1, DPYD, REEP5, NRGN, SERINC5, RCAN2, CAAP1, NELFCD, SREBF1, CIT, RUFY3, MRPS28, TAF15, LAPTM4B, RBPMS, OLFML2B, NBL1, HMG20B, CASP2, ADA, SRP9,
S100A12, GCA, SLC35F2, C4BPA, EFR3A, ALDH2, ERH, GINS2, RBKS, SORL1, DCPS, ATAD2, ST3GAL6, SYNGR3, SLPI, TNC, SRPRA, MRPL40, DEFB1, SPOP, IFIT1, GPX3, COX6C, TNFRSF21, CLEC2B,
INTS9, ARMCX5, CCN3, IMPA2, FGG, CASD1, DAPK1, ATP6V1D, PCDH9, TBXAS1, CETN3, GPATCH8, LAMP5, SOAT1, LSM5, AMACR, RAPGEF5, NRIP3, ISL1, EIF3K, ASRGL1, PTPRN2, PDE1A, LAMB1, UNC13B,
EBAG9, MMD, IMPA1, QDPR, IL13RA2, TXNDC9, MYO5C, CUX1, SLIRP, PLK1, EPHA4, AMPD3, CYB561, PCDH17, SC5D, AHNAK2, COMMD8, FGFBP1, CD93, NUTF2, GNAS, HLTF, LYRM2, NMU, RAB20,
SNX11, PRKAR2B, BNC2, EEF1E1, SEC61B, TBC1D8, A2M, COX17, RNF130, ESD, GSTZ1, HPN, TPBG, RIDA, SDS, KIF13B, CALCA, SLC25A32, EREG, NNAT, ADGRA3, FAM149A, SVIL, AOPEP, NAPA,
RFC5, SFPQ, GPSM2, RGS5, MN1, MGP, MAL, SPRR1B, SCNN1A, COMP, ALDH1A3, PCP4, NPC2, POLR2I, GUCY1A1, METTL1, THBS4, MBP, CNPY3, FABP5, CDCA4, SLC34A2, MAD1L1, IFITM1, SPAG1,
TSFM, EYA1, REC8, KIF14, NPY, KIF5C, RAB2A, C2CD5, ATP5F1E, CP, EIF3H, CCL4, LYN, TRPS1, SELENOP, G3BP1, EPHA3, SQLE, ATP5MG, TSPYL5, BET1, CFB, SFTPC, KRT10, ZNF706,
SDC2, OLR1, SMC1A, CEP55, SFTPB, CFI, SPRED2, NANS, SFTPA2, PUF60, MTUS1, LACTB2, MCTP2, SH3TC1, OXA1L, HP, RAD51C, CYC1, TMEM47, BAG2

Down-regulated or lower (249):
ACADVL, ADAM12, ADAMDEC1, ADM, AGR2, AHNAK, ALDOB, AMIGO2, AOX1, ARHGAP29, ARHGEF40, ARHGEF6, ARL4A, ASNS, ASS1, ASXL2, ATF3, ATF4, AZGP1, BAD, BASP1, BAZ1A, BCAP31, BMP2, C1QA,
C1R, CA12, CA2, CALML5, CALR, CAPN2, CCL5, CCL8, CCN1, CCN2, CCNG2, CD27, CD36, CD40, CD52, CD55, CDK6, CDKN1A, CES3, CHAC1, CHI3L1, CITED2, CLC, CLDN4, COBL,
CRABP1, CRIP1, CSRP1, CSRP2, CST1, CSTA, CXCL10, CXCL11, CXCL12, CXCL13, CXCL9, CYBRD1, DDIT4, DDX3Y, DENND1B, DEPP1, DGKA, DLX2, DPEP1, DRAM1, DSP, DUSP1, DUSP5, EDN3, EHD3,
EIF1AY, ELF5, EMP3, F2R, FABP1, FAM13A, FBP1, FGF2, FGFR2, FSCN1, FTH1, FXYD3, FZD2, FZD7, GABRP, GADD45B, GAS1, GBP1, GBP2, GDF15, GLRX, GPRASP1, GPX1, GREM1, GSDMB,
GZMA, HBD, HEPH, HILPDA, HK2, HLA-DRA, HMOX1, HOPX, HOXB6, HSD11B2, HSPA6, IDH1, IER3, IER5, IFI30, IFRD1, IGF2BP3, IL32, IRF1, IRS2, ITK, ITPRID2, JCHAIN, KAZN, KDM5D,
KLF4, KRT15, KRT19, KRT20, KRT23, KRT7, KRT8, LAMB2, LGALS3, LGALS4, LPCAT4, LRP4, LTBP2, MACF1, MAFF, MDK, MEIS1, MEP1A, MICALL2, MID1, MME, MRC2, MRPS16, MT1E, MT1F,
MT1G, MT1H, MT1HL1, MT1M, MT1X, MT2A, MXI1, MYBL1, MYBPC1, NDRG2, NELL2, NME3, NR4A2, NRN1, NUPR1, NVL, PALLD, PAPSS1, PBX1, PCK1, PCK2, PDGFC, PDGFRA, PHC1, PIEZO1,
PIK3CA, PLEKHJ1, PLK2, PLPP3, PLSCR3, POSTN, POU2AF1, PPBP, PPOX, PPP1R3C, PRR15L, PRSS12, PSAP, PSMB9, PSMD2, PTX3, PYCARD, QSOX1, RAB11FIP1, RAC2, RHOC, RND3, RORA, RPL10, RPS4Y1,
S100P, SAMD4A, SCD5, SCGB1D2, SCGB2A2, SDC1, SDC4, SELENBP1, SERPINA5, SERPINB5, SERPINE2, SERPING1, SFRP1, SGK1, SIK1, SLC16A1, SLC24A3, SLC2A3, SLC30A1, SLC6A8, SOCS1, SOX9, SPSB3, SRGN, SSPN,
STC2, STUB1, SYBU, TAGLN, TAX1BP1, TBC1D9, TBX3, TFF1, TFRC, TIMP4, TMEM158, TNIP1, TP53I3, TRIM2, TSPAN4, TSPAN8, TUBB2A, UBQLN2, VAMP1, VEGFA, WEE1, WNT5A, ZMYM2, ZNF83
